# Camptothecin-5 mg/kg in Saline-Rat-Kidney-3d

Organism: Rattus norvegicus
Source: Enrichr library DrugMatrix
Set type: genes differentially expressed in rat or human cells and tissues after a compound
Resource: https://ntp.niehs.nih.gov/drugmatrix/

Up-regulated or higher (245):
Aard, Abtb2, Acadl, Acy1, Adora3, Ahcy, Alb, Ammecr1l, Anpep, Apoa1, Apoa2, Apoc1, Apoo, Arhgef7, Atp5f1a, Atp5f1c, Atp5f1d, Atp5mc3, Atp6ap2, Atp6v1a, Barhl1, Bri3, Btg2, Bzw1, C17h6orf62-ps1,
C18h18orf32, Cdc50a, Cdh1, Cdkn2c, Ceacam9, Ces1e, Chchd3, Chd1l, Churc1, Cisd1, Clcnka, Clk4, Clp1, Col4a5, Comt, Cpeb4, Creld2, Cryz, Ctsh, Cyb5b, Cyp1a1, Dao, Degs1, Depp1, Dhrs3,
Dlc1, Dmgdh, Dpp4, Dpp7, Dus1l, Dusp2, Dusp5, Dync1li2, Egf, Ehd4, Epcam, Ephx2, Etnk1, F5, Fabp1, Fam20c, Fbxl14, Fgfr2, Folh1, Fos, Fth1, Galnt11, Gbe1, Get4, Gga3,
Glb1, Gldc, Glod5, Glyatl2, Gpha2, Gpm6a, Gspt1, Hadh, Haus4, Hdac6, Herpud1, Hmgb2, Hmgn1, Hnrnpm, Hp, Hs1bp3, Hspa8, Ibsp, Id1, Idh3g, Immt, Ing4, Inhbe, Inpp5b, Ipmk,
Irf2bpl, Irx4, Isyna1, Jun, Junb, Kcna2, Kdm5b, Kiaa0930, Kmo, L1cam, Lage3, Ldhb, Lmcd1, LOC494529, LOC690109, Lrpap1, Lynx1, Lypla1, Lyplal1, Med20, Mfn2, Mmp2, Mob4, Mrpl18, Mrps5,
Mtarc1, Mtarc2, Mtx2, Muc17, Ndrg1, Ndufa5, Ndufb11, Ndufs7, Nedd4l, Nfe2l2, Nisch, Nit1, Nptxr, Nt5e, Nup155, Olr1, P4hb, Pabir1, Pah, Pccb, Pck1, Pde2a, Pdlim5, Pecr, Per1,
Perp, Pgap6, Pgk1, Plbd2, Plcg1, Plec, Plekhb2, Pmpca, Pnrc1, Ppp1r1a, Prc1, Prpsap2, Psat1, Psmd11, Psmd3, Ptcd3, Ptgr2, Ptpn18, Pyroxd2, Rab11fip5, Rap1gap, Rbpms2, RGD1561181, Rita1, Rnf10,
Rnps1, Rpl6, Rrp1, Rrp7a, Rtl8a, S100b, Samm50, Sap30bp, Sdcbp, Sdhb, Selenop, Sema6a, Serpina3c, Sert1, Sik1, Slc13a2, Slc16a1, Slc19a1, Slc25a25, Slc45a3, Slc4a4, Slc7a12, Slk, Smad5, Smndc1,
Smpd1, Snw1, Snx3, Son, Spcs3, Spock1, Spp1, Spp2, Sppl2a, Sptbn1, Src, Srrm2, Stard7, Stk10, Stmp1, Sult1c2a, Sult1e1, Sumo3, Tceal9, Tff3, Tln2, Tmem222, Tmem252, Tmem50a, Tmpo,
Tns1, Trak1, Trap1, Trappc13, Trappc2, Tsc22d1, Tsc22d3, Txnip, Uba2, Ube2b, Ubqln1, Uqcrc2, Vamp2, Vdr, Vegfa, Vps51, Zfp36, Zfp36l1, Zfp36l2, Zfx

Down-regulated or lower (355):
Aadat, Acaa1b, Acaa2, Acadvl, Acat1, Acot9, Acox1, Acsl3, Acsm2, Acss2, Actl6a, Acyp1, Adam15, Aif1, Ak3, Akr1a1, Akr7a3, Alad, Alas2, Aldh6a1, Amfr, Anapc11, Anapc5, Ankrd13c, Anxa1,
Anxa5, Ap2m1, Apoe, Arf4, Arl2bp, Arpc1a, Aspg, Atp1b1, Atp5mc1, Atp5mc2, Atp5po, Atp6v0b, Atp6v0e2, B3galnt1, Bacc1, Bach1, Bcap31, Bckdhb, Bcr, Bex3, Bkgd, Bles03, Bnip3l, Bola1, Bpnt1,
Brk1, C10h5orf15, C13h1orf115, C1h11orf58, Calb1, Calm3, Camk2n1, Capn1, Card19, Cbs, Ccni, Cd63, Cd74, Cdipt, Cela1, Ces1c, Cggbp1, Chmp5, Chst10, Ciao2a, Ciapin1, Cisd3, Clic2, Clns1a, Cltrn,
Cmpk1, Cndp1, Coa5, Col6a3, Commd8, Cops4, Copz1, Coro1b, Cox19, Cox7a2l, Cox7b, Cr1l, Cryab, Csde1, Csrp1, Cstb, Ctsl, Cx3cl1, Cxcl10, Cxcl12, Cyb5a, Cycs, Cyp2e1, Dcn, Ddc,
Decr1, Defb1, Dhrs1, Dpagt1, Dpys, Dynll1, Echdc2, Eef1b2, Eef2, Eif3g, Eif4a1, Eif4e, Emc3, Enpep, Ephx1, Eps8, Espn, Fahd1, Fahd2a, Fbln5, Fbp1, Fbxo9, Fbxw5, Fcgr3a, Fh,
Flna, Fmo1, Fxyd2, G6pc1, Gabarap, Gal, Galm, Gchfr, Gclc, Gclm, Gdi2, Ggh, Gnai3, Gpx3, Grhpr, Gsta2, Gsta3, Gstp1, Gstt3, Gtf2b, Haao, Hao2, Hmga2, Hmgb1, Hnmt,
Hnrnpk, Hprt1, Hsbp1, Hsd11b2, Hspa5, Hspe1, Htra1, Iah1, Id2, Igfbp3, Igfbp5, Inmt, Jagn1, Jtb, Khk, Klc4, Klk1b3, Krt7, L3hypdh, L3mbtl2, Lactb2, Lamp1, Lamp2, Lamtor1, Ldha,
LOC100910973, LOC103690178, LOC302085, Lrp2, Ltbp4, Luc7l2, Lyz2, Mal2, Mcee, Me1, Mesd, Mgat4b, Mgp, Mgst1, Mif, Mmp14, Mpc1, Mrpl16, Mrpl32, Mrpl41, Mrpl43, Mrps24, Msrb1, Nat8f3, Ndfip1,
Ndufb10, Ndufb5, Ndufb8, Ndufs2, Ndufv2, Nedd4, Nedd8, Nherf1, Nipsnap1, Nit2, Nlgn2, Nme2, Nop53, Npc2, Npm1, Nrep, Nsa2, Nsun2, Nudt16l1, Oplah, Osbpl9, Pacc1, Pals1, Pank4, Park7,
Pcbp1, Pcolce, Pdcd6, Pdia3, Pdzk1ip1, Pgam1, Pgrmc1, Pip4k2c, Pkig, Plac8, Plpbp, Podxl, Popdc2, Ppa1, Ppp1cc, Ppp2cb, Prdx1, Prdx2, Prpf4b, Prph, Psma1, Psma5, Psmb10, Psmb3, Psmb7,
Psmc1, Psmc2, Psmc4, Psmd13, Psme1, Psme2, Psme4, Pth2r, Pts, Pttg1ip, Pxmp4, Rab11a, Rab11fip3, Rack1, Ran, Rarres2, Rbis, Rbm8a, Rbp1, Ren, RGD1564906, RGD1565157, Rheb, Rhoa, Rhoc,
Rida, Rnaset2, Rnpep, Rpl10, Rpl10a, Rpl12, Rpl23, Rpl29, Rpl32, Rpl35a, Rpl39, Rps11, Rps15, Rps17, Rps19, Rps20, Rps3a, Rps6, Rpsa, RT1-Da, Rufy1, Sat2, Scoc, Sdhd, Selenof,
Sft2d1, Slc22a1, Slc22a12, Slc22a2, Slc27a2, Slc38a2, Slc3a1, Slc3a2, Slc5a1, Slc7a9, Slpi, Smagp, Snx6, Sod1, Sod2, Sparc, Srsf5, St3gal6, Suclg1, Swi5, Tagln, Tbca, Tcea3, Tcp1, Tgm2,
Tgoln2, Timm21, Tmcc2, Tmem150a, Tmem205, Tmem223, Tmem256, Tmem51, Tmem97, Tnfsf12, Tollip, Tpm2, Tram1, Tst, Tubb4b, Ubl3, Ugdh, UGT1A6, Umod, Upb1, Uqcc2, Uqcrh, Urod, Vdac2, Vim,
Vps29, Wfdc2, Ybx1, Ywhag, Ywhah
